Organism: Homo sapiens
Source: Enrichr library LINCS L1000 Chem Pert
Set type: genes differentially expressed after treatment with a drug or compound
Resource: https://clue.io/

Up-regulated or higher (47):
AKT3, AOX1, ASB4, AURKA, AVP, BNC2, CASKIN2, CCHCR1, CCKAR, CD4, CRBN, DOCK6, DPF2, EGFR, EHD2, EPHB2, FN1, GCFC2, HUS1, INF2, ING1, ITGA2B, KCNAB1, KLHL9, KRIT1,
LAMB4, LDHC, LPCAT4, MOG, NPR2, NR0B1, NR0B2, NR2E3, P2RY13, PREPL, PRLR, PSMD10, PVR, RETREG2, TAPBPL, TBC1D1, TG, TP53BP1, TRAPPC3, YIF1B, ZNF148, ZNF329

Down-regulated or lower (41):
ALPK3 ANGEL2 ANKRD10 APPBP2 ARID1A CDC6 CDH6 CMKLR1 COG4 CREBZF CREM DDX3X DEFB1 DUSP1 EGFR EHD3 EPHA3 FAM13A FLJ11292 GADD45B GAP43 GRIN1 H3C8 HFE HSPA1A
MTHFD2 MVB12B NR1I2 NRAS NRIP3 NT5DC2 PSMB10 RITA1 RUVBL1 SCP2 SRSF11 ST7 TLE1 TRIB1 TSPAN3 ZMIZ1

Gene list: CPC008 A375 6H-vu0420364-1-10.0
